PS-1145
Homo sapiens, Enrichr library Proteomics Drug Atlas 2023

Set type: proteins whose abundance changes after treatment with a compound
Resource: https://www.nature.com/articles/s41587-022-01539-0

Up-regulated or higher (147):
- ACVR1 (activin A receptor type 1)
- ADIRF (adipogenesis regulatory factor)
- ADSS1 (adenylosuccinate synthase 1)
- ANKMY2 (ankyrin repeat and MYND domain containing 2)
- ARHGAP44 (Rho GTPase activating protein 44)
- ARL4D (ARF like GTPase 4D)
- ASXL2 (ASXL transcriptional regulator 2)
- ATP13A2 (ATPase cation transporting 13A2)
- ATP23 (ATP23 metallopeptidase and ATP synthase assembly factor homolog)
- ATP5PF (ATP synthase peripheral stalk subunit F6)
- BANF1 (barrier to autointegration nuclear assembly factor 1)
- BET1L (Bet1 golgi vesicular membrane trafficking protein like)
- BRIP1 (BRCA1 interacting DNA helicase 1)
- CBR4 (carbonyl reductase 4)
- CBY1 (chibby 1, beta catenin antagonist)
- CDC37 (cell division cycle 37, HSP90 cochaperone)
- CEMIP (cell migration inducing hyaluronidase 1)
- CNTNAP3 (contactin associated protein family member 3)
- COMMD8 (COMM domain containing 8)
- COX5A (cytochrome c oxidase subunit 5A)
- COX6B1 (cytochrome c oxidase subunit 6B1)
- CR2 (complement C3d receptor 2)
- CREG1 (cellular repressor of E1A stimulated genes 1)
- CRLF1 (cytokine receptor like factor 1)
- CTDSPL (CTD small phosphatase like)
- CTHRC1 (collagen triple helix repeat containing 1)
- CTTNBP2 (cortactin binding protein 2)
- CUTA (cutA divalent cation tolerance homolog)
- CYP1A1 (cytochrome P450 family 1 subfamily A member 1)
- CYP24A1 (cytochrome P450 family 24 subfamily A member 1)
- DBI (diazepam binding inhibitor, acyl-CoA binding protein)
- DHFR (dihydrofolate reductase)
- DHRS3 (dehydrogenase/reductase 3)
- DUSP22 (dual specificity phosphatase 22)
- EHF (ETS homologous factor)
- EIF4EBP2 (eukaryotic translation initiation factor 4E binding protein 2)
- ELF3 (E74 like ETS transcription factor 3)
- ELF4 (E74 like ETS transcription factor 4)
- EPOP (elongin BC and polycomb repressive complex 2 associated protein)
- ERH (ERH mRNA splicing and mitosis factor)
- ETS1 (ETS proto-oncogene 1, transcription factor)
- EXT1 (exostosin glycosyltransferase 1)
- F2RL1 (F2R like trypsin receptor 1)
- FBXL4 (F-box and leucine rich repeat protein 4)
- FBXW7 (F-box and WD repeat domain containing 7)
- FGFBP1 (fibroblast growth factor binding protein 1)
- FGFR1OP2 (FGFR1 oncogene partner 2)
- FOXC1 (forkhead box C1)
- FOXP4 (forkhead box P4)
- FRAS1 (Fraser extracellular matrix complex subunit 1)
- FSD1L (fibronectin type III and SPRY domain containing 1 like)
- FUNDC1 (FUN14 domain containing 1)
- GID8 (GID complex subunit 8 homolog)
- GON7 (GON7 subunit of KEOPS complex)
- GSTA1 (glutathione S-transferase alpha 1)
- GTF2A1 (general transcription factor IIA subunit 1)
- HBA1 (hemoglobin subunit alpha 1)
- HEMK1 (HemK methyltransferase 1, mitochondrial release factors N(5)-glutamine)
- HHEX (hematopoietically expressed homeobox)
- HMCN1 (hemicentin 1)
- HMGCR (3-hydroxy-3-methylglutaryl-CoA reductase)
- HOMEZ (homeobox and leucine zipper encoding)
- HOXA9 (homeobox A9)
- HSD11B2 (hydroxysteroid 11-beta dehydrogenase 2)
- HSPBAP1 (HSPB1 associated protein 1)
- HYKK (hydroxylysine kinase)
- IFT22 (intraflagellar transport 22)
- IFT70B (intraflagellar transport 70B)
- INPP4B (inositol polyphosphate-4-phosphatase type II B)
- ITGB8 (integrin subunit beta 8)
- KAT6A (lysine acetyltransferase 6A)
- KDM4D (lysine demethylase 4D)
- L3MBTL3 (L3MBTL histone methyl-lysine binding protein 3)
- LRRC8B (leucine rich repeat containing 8 VRAC subunit B)
- MAN1A1 (mannosidase alpha class 1A member 1)
- MANEAL (mannosidase endo-alpha like)
- MDP1 (magnesium dependent phosphatase 1)
- MED10 (mediator complex subunit 10)
- MED29 (mediator complex subunit 29)
- METTL25 (methyltransferase like 25)
- MINDY4 (MINDY lysine 48 deubiquitinase 4)
- MNT (MAX network transcriptional repressor)
- MSH5 (mutS homolog 5)
- MSX1 (msh homeobox 1)
- MTPN (myotrophin)
- MUTYH (mutY DNA glycosylase)
- MYCBP (MYC binding protein)
- N4BP2L2 (NEDD4 binding protein 2 like 2)
- NDUFAB1 (NADH:ubiquinone oxidoreductase subunit AB1)
- NECAB3 (N-terminal EF-hand calcium binding protein 3)
- NR4A2 (nuclear receptor subfamily 4 group A member 2)
- NRIP1 (nuclear receptor interacting protein 1)
- OASL (2'-5'-oligoadenylate synthetase like)
- OTX1 (orthodenticle homeobox 1)
- PAIP2 (poly(A) binding protein interacting protein 2)
- PCSK9 (proprotein convertase subtilisin/kexin type 9)
- PDIA4 (protein disulfide isomerase family A member 4)
- PDLIM5 (PDZ and LIM domain 5)
- PEX7 (peroxisomal biogenesis factor 7)
- PFDN1 (prefoldin subunit 1)
- PFDN5 (prefoldin subunit 5)
- POLQ (DNA polymerase theta)
- POLR2J (RNA polymerase II subunit J)
- PRRX2 (paired related homeobox 2)
- PTGES (prostaglandin E synthase)
- RAD51D (RAD51 paralog D)
- RGN (regucalcin)
- RNF130 (ring finger protein 130)
- RNF141 (ring finger protein 141)
- SDHAF3 (succinate dehydrogenase complex assembly factor 3)
- SETD9 (SET domain containing 9)
- SLC25A30 (solute carrier family 25 member 30)
- SLC35A4 (solute carrier family 35 member A4)
- SLC35E1 (solute carrier family 35 member E1)
- SMARCC2 (SWI/SNF related BAF chromatin remodeling complex subunit C2)
- SPATA20 (spermatogenesis associated 20)
- SPTB (spectrin beta, erythrocytic)
- SRR (serine racemase)
- TBC1D32 (TBC1 domain family member 32)
- TGIF1 (TGFB induced factor homeobox 1)
- TIMM10B (translocase of inner mitochondrial membrane 10B)
- TIMM8A (translocase of inner mitochondrial membrane 8A)
- TLE5 (TLE family member 5, transcriptional modulator)
- TOM1L2 (target of myb1 like 2 membrane trafficking protein)
- TP53 (tumor protein p53)
- TPGS2 (tubulin polyglutamylase complex subunit 2)
- TRAPPC6A (trafficking protein particle complex subunit 6A)
- TRIAP1 (TP53 regulated inhibitor of apoptosis 1)
- TRIB1 (tribbles pseudokinase 1)
- TRIM2 (tripartite motif containing 2)
- TUBD1 (tubulin delta 1)
- TUT1 (terminal uridylyl transferase 1, U6 snRNA-specific)
- TXNRD3 (thioredoxin reductase 3)
- UBE2G2 (ubiquitin conjugating enzyme E2 G2)
- USP37 (ubiquitin specific peptidase 37)
- VSNL1 (visinin like 1)
- WEE1 (WEE1 G2 checkpoint kinase)
- XTBD1 (XRN2 binding domain containing 1)
- YAE1 (YAE1 maturation factor of ABCE1)
- ZBTB12 (zinc finger and BTB domain containing 12)
- ZNF532 (zinc finger protein 532)
- ZNF594 (zinc finger protein 594)
- ZNF623 (zinc finger protein 623)
- ZNF658 (zinc finger protein 658)
- ZNF780A (zinc finger protein 780A)
- ZNF791 (zinc finger protein 791)
- ZNF814 (zinc finger protein 814)

Down-regulated or lower (143):
ABCA3, ACTN4, ADAMTS14, AHNAK, AHNAK2, ANAPC11, ANGPTL4, ANK2, APOB, B3GNT3, BAHCC1, BCL9L, BORCS5, CARD8, CD63, CDC37L1, CDKN1A, CEBPB, CEP104, CFAP410, CFAP57, CHAC1, CLU, CNBP, CNTLN,
COMMD9, CORO2B, CPA4, CPEB4, CROCC2, CRYBG2, CST6, DCAF5, DES, DKK1, DXO, E2F2, E2F8, EGR1, ELOVL1, ENO1, EPHA4, ESAM, FAM117B, FAT4, FGB, FOSL1, GAS6, GEM, GJB3,
GSE1, HERPUD1, HMOX1, HSPA1L, HSPA8, IFI30, IFRD1, IGFN1, IRAK2, JUNB, KCNAB2, KDELR2, KIFC3, KLHL27, KLHL5, KMT2B, KMT2C, LAMB3, LAMC2, LAPTM4A, LRP1, LYSMD1, MCPH1, MGLL, MT1E,
MT1X, MT2A, MYH15, NAB2, NABP1, NAGK, NOCT, NOTCH3, NPHP3, NR1D2, NRP1, ODC1, OPA3, OPTN, PALM3, PARP8, PHLDA2, PHLDB3, PKHD1, PLA2G15, PLAUR, POLR3K, PRXL2C, PSEN2, RAB27B,
RASSF5, RHOD, RNF6, RNF8, RYK, SASH1, SDC4, SELENOF, SEMA3B, SERINC3, SERPINE1, SESN1, SET, SGMS2, SLC12A8, SLC25A39, SLC7A5, SMPD1, SP140, SPPL2A, SPTA1, SRXN1, STC2, SYTL3, TAPT1,
TGFB1, TMEM184A, TMEM40, TMEM59, TMPO, TNKS2, TRIB3, TRIM15, TRIM29, TSC22D1, VGF, ZBED6, ZBTB4, ZFP30, ZFP36, ZNF264, ZNF77, ZNF91
